Gene set: Diphenoxylate
Species: Homo sapiens
Database: Enrichr library LINCS L1000 Chem Pert Consensus Sigs
Set type: genes differentially expressed after treatment with a drug or compound
Resource: https://maayanlab.cloud/sigcom-lincs/#/Download

Up-regulated or higher (249):
ACOT9, ADD3, ADGRA3, ADGRG2, ADIRF, AGR2, AKAP12, AKR1C3, AKR7A2, ALCAM, ALDH1A1, ALOX15B, ANOS1, ANXA3, APMAP, APOD, APOLD1, ARID5B, ARMCX1, ASAP2, ASPH, ASPN, ATP6V1D, ATP8A1, BANK1,
BCL2L1, BCR, BOLA1, CADM1, CAMK2N1, CAMP, CCL8, CCN2, CCNG2, CD200, CD9, CDC20, CDH18, CDKN1B, CDKN2C, CFB, CHMP6, CHRDL1, CHST15, CLDN7, CLIC3, CLIC4, CLMN, COCH, COL10A1,
COL6A1, COL6A2, COL6A3, COL7A1, COLEC12, COMP, COX7A1, CPNE1, CPT1A, CRIP1, CST3, CTSC, CTSK, CUX2, CXCL12, CYB561, CYBRD1, CYP1B1, CYTL1, DAPK1, DDX10, DHRS2, DKK1, DPYSL2, DYNC2H1,
ECM1, EDN1, EDNRA, EEF1D, EIF2S3, ELF3, EML1, ENPP1, EPCAM, FAP, FAR2, FBN2, FBXL12, FCGRT, FDX1, FES, FGF13, FGL2, FN1, FST, FUT8, GALC, GEM, GLUD1, GLUL,
GPM6B, GPR137B, GPRC5A, GPX7, GSDME, GUCY1A1, HAT1, HILPDA, HLA-DPB1, HNRNPH2, ID1, IFITM2, IFITM3, IGFBP6, IGLL1, INHBA, ITM2A, KIAA0753, KIFAP3, KLHL21, KRT19, KRT7, LAMP5, LGALS3, LGALS3BP,
LMBRD1, LMO3, LOXL1, LRIG1, LTF, LYZ, MAPKAPK3, MARCKSL1, MCOLN1, METRN, MGP, MID1IP1, MME, MMP9, MPHOSPH8, MRPL57, MYBPC1, MYO5C, NCBP2, NDUFAF3, NOP53, NPIPB3, NPY, NR1H2, NRIP1,
NTRK2, OGN, OLFML2B, OPN3, OSBPL1A, OSR2, OXA1L, PAGE4, PCP4, PDE4DIP, PDGFC, PDGFRL, PDZRN3, PELI2, PENK, PEPD, PIP, PLAUR, PLCB1, PLXNB2, POLE2, POLR2I, PPP2R3C, PPP3CA, PSAP,
PSMB8, PTN, QPRT, RAB40B, RALGAPA1, RAMP1, RAP1GAP2, REEP1, RELB, RGS5, RNF144A, ROCK2, RPIA, RPS4Y1, RRAGD, RRS1, RTRAF, S100P, SAT1, SC5D, SCAND1, SCG5, SCML1, SCUBE2, SELENOP,
SERHL2, SERPINA1, SFRP1, SFRP4, SLC14A1, SLC1A1, SLC39A4, SLC5A6, SLPI, SNX5, SOS2, SOX9, SPARCL1, SPOCK1, SPRY1, SRPX, SSBP2, STARD13, STEAP1, TACSTD2, TARP, TCL1A, TGFBI, THBS2, THBS4,
THY1, TIMM9, TJP2, TLE1, TM9SF3, TMEM230, TMT1A, TOGARAM1, TPSAB1, TSC22D1, TSPAN4, TWIST1, UBL3, UGP2, UGT2B28, USP11, VCAM1, VDAC1, VPREB1, WDR7, ZNF165, ZNF721, ZNF91, ZSCAN18

Down-regulated or lower (246):
ABLIM1, ADAM28, ADAMDEC1, ADGRG6, ADH1B, AHNAK, AIM2, AKAP7, ALDOB, ALOX5AP, AMMECR1, ANXA10, AQP3, ASAP1, ASNS, ASRGL1, ATP10B, ATP2B1, BEX1, BRD2, BRD4, C3, C4BPA, C7, CAPN2,
CASP1, CAST, CCL19, CCND2, CCR2, CD36, CDH2, CDHR1, CEACAM1, CELF1, CES3, CFAP20, CFD, CHL1, CIAPIN1, CLC, CLCA1, CLCA4, CLDN10, CLIP1, CNOT7, COG2, COMMD8, CRABP2, CSTA,
CTH, CXCL6, CYP2A6, CYP3A4, CYP3A5, CYP51A1, CYTIP, DDX42, DEFA5, DEFA6, DEFB1, DENND4A, DESI1, DNAJC7, DNM1L, DPP8, DSC3, DUOX2, EDEM3, EIF5A, ENAH, ENC1, EPB41L3, ESYT1, FABP1,
FCGBP, FCRL2, FGFR3, FLG, FLOT2, FNDC3B, FSCN1, FZD2, GALNT10, GASK1B, GATAD2A, GCG, GCLM, GIMAP4, GPR171, GSTA1, GTPBP8, HABP2, HAL, HAMP, HMG20B, HOMER2, HOPX, HS3ST1, HTATIP2,
IARS2, IFI44L, IKBKE, IL33, IL6R, INPP4A, ITGA6, ITGAE, ITGB7, JMJD6, JPT1, KANSL2, KCNN2, KHSRP, KLHDC8A, KLRB1, KRT1, KRT10, KRT2, KRT20, KRT6A, LAPTM4B, LBH, LDHB, LEFTY1,
LEPROT, LIMCH1, LRRC59, LRRN3, LSM4, LSM5, LY6D, MAOB, MAP4K3, MAPRE2, MED1, MGLL, MICALL1, MLXIP, MMP12, MOCOS, MSN, MUC2, MUC4, NAA40, NAV2, NCALD, NDFIP1, NDRG2, NFATC3,
NHERF1, NNMT, NOSIP, NQO2, NUP85, NUP93, OAT, PDGFRA, PDZK1IP1, PEG3, PID1, PIGR, PIK3CA, PLAC8, PLAT, PLK1, PLPPR1, PLXNA1, PPOX, PRAME, PRKAR2B, PRKD3, PROM1, PSAT1, PVALB,
RASGRP3, RBM8A, RBP1, REG1B, REG3A, RETREG1, RNASE6, RPRM, S100A10, S100A2, SCARB1, SCGB1D2, SCGB2A2, SERPINA3, SERPINA5, SERPINE2, SF1, SGK1, SIK1, SLC26A2, SLC2A5, SLC7A5, SLCO1B3, SLFN12, SNAP25,
SNCA, SORBS2, SOWAHC, SPINK1, SPINK2, SPINK4, SST, ST6GALNAC5, STK17A, STMN2, STX3, SUSD4, TAL1, TCIM, TCTA, TDO2, TGM2, TLR4, TMEM100, TMEM255A, TMEM45A, TMEM97, TNC, TNFSF10, TOPORS,
TOX3, TRAPPC3, TRIB2, TRIM44, TSPAN12, TUBA4A, TUBB2A, TXNDC9, TXNL4B, TYRP1, UBP1, UBR2, UFM1, UGT2B17, VNN1, VPS28, XPO7, ZCCHC8, ZEB2, ZG16, ZNF512B
